Organism: Homo sapiens
Source: Harmonizome dataset NIBR DRUG-seq U2OS MoA Box Gene Expression Profiles
Set type: drug perturbation
Association: gene-drug perturbation associations by differential expression of gene following drug perturbation
Measurement: gene expression by RNA-seq

Increased expression (11):
RPS9, CDC20, TNNT1, RPL36, COPZ1, RHOG, VAPA, NDUFS5, PCBP2, FBL, PGP

Decreased expression (3):
- TGFBR2 (transforming growth factor beta receptor 2)
- SLC25A25 (solute carrier family 25 member 25)
- EMID1 (EMI domain containing 1)

Gene set: BE-66-GV20_1uM
Dose=1uM, Pipamperone, 5-HT2 Antagonists;Dopamine D2 Antagonists targeting HTR1E, HTR1F (Novartis, 4830)
Link: https://pubchem.ncbi.nlm.nih.gov/compound/4830
